# MEGF10

Organism: Homo sapiens
Source: CM4AI KOLF21J CRISPRi Gene Perturbation Atlas, Harmonizome

Up-regulated genes (258):
AANAT, ABCC12, ABCC9, ACE, ADAM2, ADAM29, ADGRE3, ADGRF3, ADORA2A, AHNAK2, AMIGO1, ANKFN1, ANKRD30A, ANXA9, ARHGAP33, ARHGDIG, ATF5, ATPSCKMT, BEST3, BHMT, BIRC3, BMP4, BST1, BSX, C11orf86,
C13orf46, C16orf78, C1QTNF12, C6orf118, CACNG2, CAGE1, CATSPER4, CCDC152, CCDC47, CD101, CD300A, CD68, CDC25C, CDKN2A, CENPF, CERKL, CFAP90, CHIT1, CHRNA10, CLCNKB, CLEC4A, COL7A1, COL9A2, CORIN, CPLX1,
CSNK2A3, CSPG4, CSRNP1, CXCR4, CXorf49C, CYB5R3, CYP2A13, DAW1, DCP1B, DGAT2L6, DHRS4L2, DLX2, DMP1, DMRTC1, DMXL1, DNAH8, DNAJC16, DNASE1, DRC10, DUSP26, EFCAB12, ENPP6, EPHB3, EPRS1, EPSTI1,
EXOSC9, FABP1, FAM149A, FAM161B, FAM167A, FAM186A, FAM240A, FATE1, FBN3, FBP1, FCGR2A, FGD2, FGF7, FIBIN, FIGLA, FMR1, GABRR1, GFY, GLB1L, GNA12, GOLGA6L4, GPR146, GPR22, GPR35, GREP1,
HBQ1, HES7, HLA-DPA1, HOMER3, HSD17B13, IDUA, IL17RD, IL31RA, INTS3, ITGA10, KCNE1, KCNT1, KLHDC8A, KLHL17, KLK6, KREMEN2, KRT86, LAG3, LDB3, LGALS14, LMOD3, LOC122526780, LPA, LRRC74A, LRRK2,
LRRN4, LTK, LY6H, LY96, LYST, LYVE1, MAGIX, MAP3K19, MASP2, MATR3, MIMS1, MINDY4B, MR1, MRPS18B, MTMR11, MTUS2, MUC5B, MUC6, MYBPC1, MYCT1, NARF, NAT16, NBPF8, NFYA, NKPD1,
NOX3, NPNT, NR0B1, NUP54, OR13A1, OR2B6, PAFAH1B1, PAGE4, PARP3, PATE4, PCDHB3, PCDHGA8, PDZD9, PGBDF, PKP3, PLEK2, PLXDC1, PNLDC1, PODN, POPDC2, PROSER3, PRRT4, PRSS38, PRSS55, PSKH2,
PTPN4, PTPRQ, PVRIG, QRICH1, RAB12, RAD9A, RANBP10, RBM46, RBM5, RPL3L, RREB1, RTL9, S100Z, S1PR3, SAMD11, SCD, SCGN, SDSL, SERPINB2, SFTPD, SGMS2, SH3TC2, SIDT1, SLA2, SLC26A9,
SLC2A7, SLC38A3, SLC39A11, SLC45A2, SLC51A, SLC5A7, SLC66A2, SLFN12L, SMAD3, SMC1A, SMIM38, SNX25, SPANXN3, SPMIP3, SPON2, SPRR2A, ST18, STK39, STOX2, SULT6B1, SUSD2, TAT, TBL2, TBX15, TBX3,
TDO2, TEX29, TFIP11, TGM2, TIGIT, TMC8, TMEM179, TMEM225B, TMEM235, TMEM236, TMEM265, TMEM89, TMPRSS11B, TP53INP2, TPTE, TRAPPC1, TSGA13, UPK3BL2, VCX3A, VN1R1, VWA3B, WEE2, WNT11, XRN2, ZACN,
ZAR1L, ZC4H2, ZFP69B, ZNF416, ZNF497, ZNF541, ZNF662, ZNF98
